Organism: Homo sapiens
Source: Enrichr library LINCS L1000 Chem Pert
Set type: genes differentially expressed after treatment with a drug or compound
Resource: https://clue.io/

Up-regulated or higher (156):
CYP4B1, PRSS8, JMJD1C, NEDD4L, SNX1, CD55, CAMLG, VAT1, RETREG3, CD320, TBC1D15, MARF1, YPEL5, FOXO4, TRAK2, CXCL14, SIRT3, CAST, OXA1L, IRS2, ABHD4, MT1F, SAT1, ANKRD10, NCOA2,
WDTC1, BACE2, KIF13B, AKAP13, NPC2, BAZ2B, HLA-E, INPP4B, H2AC6, INSR, CYFIP2, DEPP1, TIMP3, HERC1, CDK19, DHRS3, ILK, MUC16, ABCA1, H1-0, ST6GAL1, VPS13C, SIK1, HOOK2, SELENOP,
BTG1, ATF4, CALCOCO1, STX1A, OGA, SERINC1, AKAP9, RNASE4, MAP1LC3B, LMBRD1, SPRY1, HSD17B11, RNF103, ABCG1, SWAP70, SLC2A3, LGALS8, DST, MTUS1, LXN, MXI1, PLIN2, CST1, WDR19, NAV2,
GOLGB1, PGGHG, BLTP1, OPN3, CARS1, EFNA1, DNAJB2, CCNG2, ERBB3, SYBU, LETMD1, NUPR1, MBP, GADD45B, GOLGA8A, AAMDC, CDKN1B, BAG1, CCN2, EVI2A, SLC35E2B, KLHDC2, NEU1, KLHL21, RPS4Y1,
CPD, ATG14, GLRX, SIK3, GRAMD1C, RABAC1, ARHGEF12, SCNN1A, GOLGA8H, STAT6, SOX4, PIK3IP1, TCN1, LAMP2, AZGP1, KDM3A, IGBP1, WIPI1, PBXIP1, HSPA2, RB1CC1, CCDC28A, KLHL24, EGFR, MVP,
GABARAPL1, ELF3, SQSTM1, MT1X, IGFBP3, CBLB, SLC6A15, FAXDC2, GPM6B, IFITM1, TSC22D3, LINC00342, ANKRD36B, SERINC3, RSRP1, HECA, CYTH1, CELF2, TGIF1, NMRK1, WASHC4, SFRP4, RTN2, HBP1, CHI3L1,
SNHG32, GBP2, GOLGA8B, NBR1, HMOX1, TPP1

Down-regulated or lower (138):
TIMM8B, CCNE2, SDF2L1, P4HB, SHCBP1, TUBB4B, SLC4A4, SPRR1A, TK1, AK4, CCNA2, PBK, DTL, SUB1, GAL, PGM1, YWHAE, PPARG, CDC6, SNX10, MCM6, SPC25, RRM2, ATG3, MCM2,
CLIC3, EIF1AX, S100A9, TYMS, MCM10, CYB5A, AXL, LBR, MCM4, CDC25A, MCAM, MCM3, TIPIN, TUBB2A, EXO1, RFC5, CD36, PI3, MMP12, ATP1B1, CDKN2A, TUBB, SERPINA1, PFKP, VRK1,
EIF4E, PHLDA2, LMNB1, NCAPG2, JPT1, FANCI, SRM, CCND1, WNT5A, PAPSS2, RFC4, ASF1B, MICAL2, BNIP3, CA2, PMP22, ABCE1, DNAJA3, MELK, MYBL1, FGFR3, ZWINT, NAV3, PNP, TAGLN2,
CYCS, GINS1, MAL, TRIP13, MYBL2, ATAD2, CDC45, PRPF19, BAG2, FEN1, SFN, KRT13, FOSL1, MALL, NAT1, VBP1, MRPL12, SPRR1B, RANBP1, PRDX4, PAICS, IGFBP5, EIF5A, POLA2, CENPU,
FHL1, LRP8, AKR1B10, NMU, NPR3, TUBB6, CSE1L, FGL2, KLF4, S100A2, CDK1, SKP2, KRT19, S100A7, GINS2, HPRT1, TNFAIP2, PCLAF, S100A6, HSPA8, CAV2, S100A8, CTSE, EEF1A2, H2AX,
ENO1, CDC7, TLCD3A, SPRR3, WSB2, GSTM3, KIF20A, RFC3, STRA13, TMEM109, CDK4, PPIF, MAPK13

Gene list: LJP006 BT20 24H-torin-1-10
